Gene list: RARA knockdown 96h MCF7
Species: Homo sapiens
Database: Enrichr library L1000 Kinase and GPCR Perturbations
Set type: genes differentially expressed after knockdown, knockout, mutation or overexpression of the named gene
Resource: https://clue.io/

Up-regulated or higher (300):
OR7C1, EXOSC1, SHCBP1L, HEXA, ZPR1P1, AFDN-DT, APC2, KIR2DL3, PDIA2, LOC257152, ZNF254, POU3F4, ACR, PPARD, ERN1, PCDHGC3, SRC, RGS12, TRPC5, SLC6A11, MRTFA, GPR135, NCAM1, MAPK8IP3, KIAA0753,
CDKL5, CYP2A7P1, THRA, HRH2, MIP, CHRNA10, RREB1, PRPS1L1, KIF17, NEURL1, CACNB1, CHRNB4, PDHA2, LINC02249, TRPC7, LILRP2, GPR85, HNF1A, ZNF221, H4C7, OR7E24, USP29, DBP, SMIM2, PRX,
KLHL35, NPVF, TDRD3, HBB, GRID2, CEP250, HNF4A, MYO15B, RPS16, FUT7, MAPK4, VWA7, DOP1B, CGREF1, MOS, RNF17, C22orf31, EPCIP, ANKMY1, ASIC3, ARSD, PROZ, GPR75, GH2, PITPNM3,
MAGEL2, SLC12A4, CYTH4, TNFRSF14, SPACA1, INSL5, FOXL1, ABCG4, MAFK, TACR1, FLJ20712, MAST2, OR51E2, UBQLN3, KRT19P2, TAF7L, CACNA1E, FCGR1A, ZNF787, RPS28, TSNAXIP1, NPY4R, CACNA1G, ZNF821, AKAP6,
SRPK3, IL5RA, FLJ13224, ARFGAP3, TEX12, CERNA1, GPR4, PSG11, ELOA2, SCN2B, HMGB1, ARMH3, RUSC2, CHRNA6, MEAK7, DCAF4, ZC2HC1C, LY9, KDM8, CLCN6, PPIAL4A, WNT2B, FRS3, HOXD12, TRMT44,
BMP15, FNDC11, APOBR, TDRD1, MATN4, FSCN2, RAPGEF3, ARHGEF38, HES2, ATP1B4, SCN10A, RBMXL2, KLHL11, TUBB7P, GABRB2, ZKSCAN1, ACTG1, CPSF1, ZNF500, TACR3, BTF3P11, AVPR1A, GUCY1A2, HPSE2, RARB,
ERC2-IT1, CASS4, FAM76A, DRICH1, GUCY2F, DDX4, FEM1B, DPH5, ABCC9, ADAM18, EFNA2, OR11A1, TUBA8, PMFBP1, ACTL7B, WNK1, OVOL2, CYLC2, SPAG4, KLK15, MYEF2, NCLN, FBXW10B, FGF20, ADAM3A,
PKNOX1, PDGFB, LINC00588, MAP1A, TNP2, NHLH2, GCKR, CHRNA4, LOC100507164, LOC646934, RDH16, RCVRN, MORC1, LPAL2, SPATA1, SLC26A1, CRACDL, ELL, ALDH8A1, RAD21L1, GNRHR, GPSM3, LRIT1, MUSK, PIWIL1,
ZNF556, NRXN2, FOXB1, HKDC1, KDELR2, HRH3, ATP2B3, POM121L2, CT62, ALX4, ASMT, VHL, AANAT, KIAA1654, ADAM5, CYSLTR1, OR3A1, RPL3, PPP4R4, CYP2D6, TUBA1B, MYO3A, NUP214, TECTA, GLI2,
TRPM1, ADAMTS12, SNTG2, GRK4, SOX30, MAU2, CFAP410, KIF25-AS1, OR7E19P, IMPG1, PCYT1B, SACK1E, POU2F2, ASMTL-AS1, TEF, CCR3, TRIM3, MTHFR, CLIC4, EPB41L4A, RPL34, B3GALT5, CNNM1, LHX1, MAPKAPK5-AS1,
CSNK1E, TMOD2, CROCCP3, MYT1L, GCNT4, EEF1A2, CYLC1, LZTS1, TRPM3, CNOT4, PTTG1IP, OPN1SW, TSKS, CUX2, MYF5, PCDHGA11, CPEB3, CCDC40, CPLX2, SRPK2, RAB40A, ERICH1, VAMP4, ANKRD7, ADCY1,
CAPN10, ADRA1A, RNMT, OR2F2, NDST1, GH1, PIN1P1, PAK1, CUL9, H4C6, SGCD, SMG6, NPY6RP, TEX41, ARHGEF11, PKLR, CCR8, HCG4B, PDX1, IFNA2, PLCH2, AKAP4, SIRT5, WSCD2, RPL41

Down-regulated or lower (300):
AARS1, ABI2, ADAM11, ADAM20, ADAMTS8, AGFG2, AGO1, AMELY, ANP32CP, AOC2, AP4S1, APEX2, ARR3, ATAD5, ATP6V0A2, BCKDHB, BMPR1A, BNIP3, BPY2, BRD7P3, BTC, BTNL2, BUB1, C10orf95, C3orf36,
C6orf47, CAPN11, CASP10, CASP2, CASR, CBL, CBX5, CCDC186, CCDC82, CD248, CDIPT, CDK5RAP2, CEBPB, CEP295, CEP85, CEP97, CETN1, CHRNE, CISD1, CLBA1, CMA1, CMKLR2, CNGB1, CNGB3, CNOT9,
CPNE7, CRCP, CST8, CSTPP1, CWF19L1, DAB1, DBT, DCAKD, DDX17, DGKE, DKFZP434A062, DLGAP1, DMC1, DNAH2, DVL3, DZIP1, E2F4, EDA, EDRF1, EGLN2, EIF2B1, EIF2B2, EIF2B3, EIF2B5, EIF2S1,
EIF3E, EIF5, EPOR, FAM86C1P, FARSA, FBXL18, FGF16, FGF6, FTSJ3, GAPVD1, GDAP2, GGTLC2, GNAT1, GNAT2, GPAA1, GPATCH4, GPR50, GRAP, GRIK4, GRK1, GRN, GSN-AS1, GTF3C2, H2AC15, H4C13,
HAP1, HAUS5, HCFC1, HCN4, HIF1AN, HIGD1B, HLA-DRB4, HOXA2, HOXD13, HTR2A, HTR6, IBA57, IFNA10, IFNA14, IFNA16, IFNW1, IFT46, IGHG1, INCENP, INPP5B, IQCB1, ITGB5, IVNS1ABP, JAK3, JPH2,
KAT2A, KCNAB3, KIAA0319, KIF20B, KLF8, KLHL20, KLHL28, KRIT1, KRT35, KRT38, KRT9, KRTAP5-8, KRTAP5-9, KXD1, LAP3, LFNG, LGI2, LHX5, LINC00474, LINC00574, LMAN1L, LOC100130354, LOC644450, LOC729164, LOC730227,
LOC80054, LRRC2, MAGEC2, MAGEC3, MAP7D3, MAPK1IP1L, MBOAT7, MCM3, MDC1, MFSD12, MGAT5, MIER2, MINK1, MMACHC, MON2, MRE11, MT4, MTHFS, MTNR1B, MYCBP, NDUFAF5, NDUFB6, NF1, NHLH1, NLRX1,
NOD2, NPAT, NR1H2, NR2F6, NRSN2, NUP188, NUP50, OAZ1, OR10H3, OR12D2, OR1F1, OR2B6, OXA1L, P2RY4, PAPPA2, PARD6B, PCDH11Y, PCDHA2, PCDHB1, PCDHGB5, PCNX1, PDE1C, PDE4A, PHAF1, PIP5K1C,
PLAA, PLCH1, PLK4, POLQ, POU2F3, PPIA, PPIL2, PRKACA, PSMD9, PTPN1, PUF60, QPCTL, RAD54L, RAP2B, RARS1, RBBP5, RBM26, RBM28, RBMY2FP, RCC1L, RERGL, RGS6, RIF1, RNF167, RNF40,
RPAIN, RPL21, RPL6, RPLP0, RPLP1, RPS13, RPS14, RPS3A, RPS6, RPS6KA6, RTCA, RTCB, RUNX2, SART3, SCARA3, SCLY, SF3B2, SH3BP1, SIK2, SIRPB1, SLC13A2, SLC39A2, SLC39A9, SLC44A1, SLC5A2,
SLC5A6, SLC5A7, SLC7A10, SLC9A5, SLC9A7, SNRNP40, SNX29, SPIN2A, SRPX2, SRSF1, STK25, STX17, SUPT6H, SYDE1, TAS2R16, TBL1Y, TBX5, TCP11L1, TFAP4, TFG, TFIP11, TIMELESS, TM2D3, TMCO1, TNK1,
TOP3A, TRAV8-3, TRPV5, TTC4, TUB, TUBAL3, VIP, WDCP, WDHD1, WDR46, WNT10B, XIST, YIF1B, YKT6, YY2, ZIC4, ZNF154, ZNF197, ZNF234, ZNF235, ZNF273, ZNF334, ZNF343, ZNF550, ZWILCH
